# ANTXR2

Organism: Homo sapiens
Source: Harmonizome dataset LINCS L1000 CMAP CRISPR Knockout Consensus Signatures
Set type: gene perturbation
Association: gene-gene associations by differential expression of gene A following perturbation of gene B
Measurement: gene expression by L1000 assay

anthrax toxin receptor 2. This gene encodes a receptor for anthrax toxin. The protein binds to collagen IV and laminin, suggesting that it may be involved in extracellular matrix adhesion. Mutations in this gene cause juvenile hyaline fibromatosis and infantile systemic hyalinosis. Multiple transcript variants encoding different isoforms have been found for this gene. [provided by RefSeq, Mar 2009] (NCBI Entrez Gene Database, 118429)

Increased expression (250):
S100A8, HSPB1, CXCL12, TUBB2A, S100A9, S100A7, XIC, TNFAIP3, PI3, PDZK1IP1, DEFB1, DAXX, GYPC, A2M, LTF, NFKBIE, ISG20, SERPINA3, LAMP3, RARRES1, CCL5, XPO7, ZFP36L2, SPARC, GABRP,
SPRR3, AKAP12, MAL, IFI27, SLC5A6, LCK, IFI16, TRIM29, C1orf115, MARCKS, TARBP1, SLC4A1, NEBL, CLDN8, BCL2A1, TNFSF10, TGM2, GATM, RNASET2, MMP7, PIK3IP1, CD27, SERPINB9, MME, SELL,
ROBO1, ANXA1, CHI3L2, KRT6A, DEPP1, GPM6B, FKBP11, MRPS16, CSTA, BID, ABLIM1, AKT3, IGFBP5, MT1X, RHCG, LETMD1, MGP, FCGBP, CRABP1, COG7, CRK, SLC2A10, FXYD3, GZMA, SCGB2A2,
MT1G, CXCL1, KRT5, CDK14, BIRC3, PDE4B, SERPINA1, SORBS2, TMEM176B, CSRP2, RASGRP1, IRF6, LINC00623, ACTA2, RGS4, CLDN10, C3, KRT13, ARHGEF6, PRF1, CD53, POU2AF1, CXCL8, MAN1C1, ST6GAL1,
GPR137B, RGS10, TBC1D4, KYNU, DRC9, PLEK, TMEM176A, IMPDH2, PEG3, MT1F, SPON2, MT2A, C1orf54, NT5E, KLK10, CAMK2N1, KRT15, SAT1, GRB7, PLIN2, RNF167, NCAM1, LMO2, PITPNC1, EIF4B,
MMP12, HSPA2, SFRP1, HSP90B2P, CXCL5, FABP7, RGCC, TCN1, SERPINB4, DHTKD1, ERAP2, STOM, LTB, TAPBP, UCHL1, C1S, KLRK1, IL2RG, FMO1, ELOVL2, LXN, GZMB, BLNK, CRABP2, NRN1,
FAXDC2, PALLD, BEX1, ARID5B, MT1HL1, NES, FCGR3B, IDH2, CD200, PTCH1, RCAN1, KMO, CXCL6, RBM34, BBOX1, IFITM1, BCL11A, CRYBG1, GZMK, MT1H, TMEM45A, CX3CL1, EFHD1, HCK, ASRGL1,
APOL1, IGFBP2, CCN2, CLCA2, LDB2, EPRS1, LY6D, ALCAM, NR2F2, PRKCQ, TRIB2, UQCRH, GNAS, NCALD, CLEC11A, SLC2A5, CYTIP, H1-2, KLHL24, RRAGD, FYB1, TADA2A, CA12, GM2A, AQP3,
ALOX5AP, CAST, ISLR, MRPL40, IFIH1, SLPI, MMP11, SEMA5A, CCL20, TCF7, GUCY1A1, PRAME, ETHE1, SHFL, DIAPH2, SERPINA5, ADM, NGRN, LY75, UBE2J1, ADD3, LYPD3, AHSP, CEACAM5, PITX3,
PLSCR4, F12, ALDH5A1, IGFBP4, BAMBI, PLEKHA1, FXR1, ZC3H12A, CFDP1, CD83, PPP1R16B, C5AR1, P2RX5, RBMS1, NPHS2, ZKSCAN1, GIMAP5, KLF7, IL2RB, RIPK2, ITPKB, FGFR4, CLIC2, PGAP3, GZMH

Decreased expression (249):
RPS4Y1, KDM5D, EIF1AY, CKM, ADI1, ADO, TPSAB1, ELN, AKR1C2, DDX3Y, MB, MN1, TNNC1, CREB1, LGR4, CASP2, KLHL41, TTN, COMP, DES, SFTPB, AKR1C1, NECTIN3, SLIT2, MICAL2,
S100A4, MAP7, CHAC1, MYL2, GPX3, AGR2, RCAN2, CRLF1, TNNI2, TNNI1, ACTC1, PGC, PLEKHM1, TNNC2, IMPA2, PHACTR2, FLRT3, PCGF3, CALCA, HDC, KCTD5, SFTPA2, MYL1, TPM3, CXCL14,
PKP2, ATP1A2, CSRP3, AKR1C3, NKX2-1, ETS2, SIRT3, TRIO, F2RL1, CPB1, CD9, NXN, ASNS, DHRS2, MYH2, TARDBP, PDGFC, MTCL1, SKIC2, MMP2, MYL11, IPO5, SLC75A1, TNNT1, USP9Y,
DNAJA3, GRSF1, KIF5B, MYOT, DAPK1, ENO3, CNPY3, COL2A1, AGAP1, ACTA1, MFAP2, CGA, MYBPC2, NOTCH2, HMGN3, PTPN13, TOB1, BST2, NUP160, FZD5, GSTM3, PYGM, EREG, RP2, PSMD10,
PPM1B, TMEM267, OGT, ID1, TENT4A, RTN2, MAD2L1, CD320, ANKRD10, CTSZ, CA3, ITPR3, ADIPOQ, HSPB8, MIR22HG, RXRA, FGFR1, ABCC3, RAD21, POLR2D, RAB40B, LUC7L3, FBN2, NBPF10, TPI1,
CDA, STRN3, PMM2, CADM1, PLCXD1, NR4A2, PTH2R, PAXIP1, CLGN, TMEM165, FASTKD3, TGFB1, ABCD3, PAFAH1B1, NOTCH2NLA, RHOD, ME1, ABCC4, COL16A1, BTBD3, DNMT1, FST, SUB1, PSPH, TRMT11,
SLC7A5, DYNLL1, ATF1, SEPTIN10, SST, ATP2A1, EGR2, CGRRF1, ARHGAP29, CST3, CDK2AP1, THOC6, NUTF2, HSD17B2, SLN, CTH, SELENOW, UGT2B17, KCNE4, RCHY1, ODC1, FBXO11, ST18, PMP22, MEST,
CHP1, MYO6, DHX15, CRIP1, MTA1, ARPP19, RAD51AP1, TACC3, REEP1, CERK, GNAO1, GATA6, SLC7A11, DCLK1, HOXB6, SUCLA2, C4BPB, GSTT1, MYH7, CLCN4, SLC20A1, PDLIM5, NECAB3, THAP9-AS1, CIT,
POSTN, TNNT3, MTRR, MYH1, PTPRE, TGFB3, GLS, STK39, MYBPC1, SEPTIN2, DLGAP4, TES, ARGLU1, AGPAT5, THAP12, MFAP4, FXYD1, LDOC1, HSPB3, ENC1, MBIP, ANXA3, EXT1, PENK, NVL,
GRK2, MSANTD2, WSB1, CAPZA2, PTP4A3, TNFRSF25, WTAP, CD55, SYNC, PRPF39, SLC38A1, MRPS30, ELOVL4, PHTF2, PROCR, CFP, AIMP1, AMIGO2, HES1, PAQR3, LAPTM4B, APOB, DOCK9, IRX5

Link: https://ncbi.nlm.nih.gov/gene/118429
